ARF1 KD human GSE49005 sample 2209
Homo sapiens, Enrichr library Gene Perturbations from GEO

Study: GSE49005
Set type: genes differentially expressed after knockdown, knockout, mutation or overexpression of the named gene
Resource: http://www.ncbi.nlm.nih.gov/geo/

Up-regulated or higher (299):
ARPC5, DECR1, CETN2, HLA-DRA, RRAGA, H2BC12, CTNNA1, UQCC5, HSPB1, SLC25A3, DDT, RNU6-15P, SRGN, CUTA, TBCA, SLC16A12, SNRPB, HINT1, EPDR1, CXCL8, IL10, UQCRFS1, RPL13AP5, ROMO1, CHLSN,
HSP90B1, TMEM167A, ENY2, ATP5MC2, H2AJ, SGCE, HIGD2A, PPM1G, SAA2, UBA52, BCYRN1, RPL35A, ATP5F1A, RAB5IF, VMP1, PEBP1, BEX3, RPL41, PPA1, LRP10, TCEAL9, MDH1, LSM2, SPANXC, ACO1,
RPS16, ATP5PD, ZNF486, SNHG6, AP1S1, XTBD1, DBNDD2, REXO2, LY6E, SLC37A4, TMED10P1, LSM7, MRPL41, SF3B6, TMBIM6, ATP6V0E1, PSMB6, PLAC8, JUND, GSPT1, MSRB2, MSH3, NDUFB6, SLC25A51, COA1,
TAF15, PEX5, CFAP418, TMEM256, COX4I1, CCND3, CCNI, SAA1, EEF1A1, LILRB3, UQCRQ, PHGDH, EIF5A, CIAO2B, FEN1, GSTP1, PEA15, XBP1, TXN, RPS27, RPL27, RPL8, TMEM258, AKR1B1, DUSP5,
RPS21, ATP5PF, TSPO, RPS2, CCN2, NAMPT, OST4, SERPINB1, ERH, CENPW, ARPC1A, COPA, SMARCA4, SARAF, PRCP, NBPF9, DAPP1, H4C3, POLR2H, RCN1, YBX3, RTF2, BLVRA, PRNP, MCMDC2,
RAC2, PRICKLE4, ASNS, TKT, PSMB1, WBP2, MT2A, SEM1, ATP5F1B, TMEM158, TGM2, ALDH9A1, PLSCR3, GNAS, HEXB, PJA2, PLAU, SLC75A1, SLIRP, LDHB, NENF, C5orf15, NDUFA12, PPP1CC, EEF1G,
MGST2, GLO1, KYNU, RPS25, GSDME, RPL15, ATP5MG, IL18, AKR1D1, CD81, SF3B5, SHMT2, SNHG5, COX7C, ORC6, TMA7, PDHB, IFITM2, SLC7A5P2, AHCYL1, IFT38, EIF3E, TMSB4X, GLRX, LOC729603,
NDUFS4, CKLF, PDE4C, SOD1, MANF, RPL12, TOMM5, SAT1, AHCY, TOX2, BCAP31, SUMF2, LSM4, UQCRBP1, COX8A, GOLGA6L6, NDUFAF2, SPANXD, H1-0, ANXA2P2, SPANXB1, SARNP, RASD1, UBE2E1, COX6C,
ATP5ME, RRP7BP, CDC37, EIF1, BTF3, THOC7, GABPB2, NT5C, RPS29, LAPTM4B, MORF4L2, RN7SL1, ATF4, TXNIP, KLF6, ANXA1, MAPK13, PLIN3, PRXL2A, LAMP1, FLNC, PSMB3, CTSL, FAU, DDIT4,
GNG11, CNN3, VDAC3, GNS, LTA4H, RPL39L, AARS1, TOMM6, LGALS1, ATP5MF, SRSF9, HPCAL1, TMED3, MTCH1, ATXN2, CMC2, MT1A, AK2, RPL7L1, IER3, SFT2D1, GARS1, TMSB10, CEBPB, OAZ1,
SAE1, ARF4, F2R, DAD1, TOMM7, RSL24D1, PYGL, ATP6V0E2, MRPS6, MRPL33, PALLD, SNORD13, NDUFA8, MRPS24, NDUFB8, NDUFB2, SPANXA2, IL11, SCD, JTB, MRPL36, HLA-DMA, ACAT1, NDUFB5, EPRS1,
RPA3, LCN2, CDC26, CCN1, RPL24, ROCK2, PSMB4, LDLR, SLC20A1, RPL4, S100A6, DBI, MRGBP, RPLP2, RNASET2, NDUFA1, FKTN, VPS29, LAIR1, NOP10, RAI14, HEBP2, GHITM, MCM8

Down-regulated or lower (301):
JPT1, PDCD7, LOC644936, TOP2A, SDCBP, COL13A1, HNRNPR, RPL23, QSOX1, RPA2, RANBP1, RPS19, SMARCC1, EIF4B, DDX21, NOSIP, SET, YWHAZ, TRAM2, DLGAP5, NUCKS1, NPIPB5, EHD1, PLOD1, TAGLN2,
NOP56, LRRC74BNL, RPS6, ALDOA, XPO1, MSN, JUN, PURB, TMEM14C, RABGGTB, MRPL24, STK38, FJX1, ENO1, NPC2, CMPK1, RPL13AP20, VIM, KPNB1, C12orf57, PPIAL4A, UBC, DDX39A, VBP1, RPLP1,
CCT6A, ACTN4, IMPDH2, PGK1, IQGAP1, PBDC1, PSMA6, CDC25B, ACTB, DSTN, CIB1, RPL36, CAP1, FLJ43681, RPS10, PTMA, ID3, HNRNPA1P33, TSC22D1, HLA-A, NAP1L1, PTBP1, EIF4G2, DRAP1, HSPA1B,
RPS12, NDUFS5, S100A11, BNIP3, SF3B4, POTEF, SERBP1, RPS13, UBE2C, HMGN2, H2AZ1, GPR68, ETS1, ESYT1, EMP3, RPL39, EPHA2, MYH9, TOMM40, IMP3, ESYT2, LOC613037, C11ORF48, RPL10A, BASP1,
NCAPG, MYOF, NUDC, SLC25A5, TXNDC17, ZFAND5, RPS14, SUMO3, MICOS13, MRPS15, PRSS23, LAMA5, HPRT1, HSPH1, FTL, EZR, RPL7A, RPS5, MANCR, VAMP3, CFL1, DPYSL2, MCM3, S100A4, METAP2,
TRIML2, RPL22, CST3, SRSF2, RANGAP1, BIRC2, AMY1C, TUBB, RPS28, PSMC5, DDOST, AURKA, RPL31, CAV1, PPP1R14B, GPX4, TPI1, TGFBI, AURKAIP1, NDUFB10, UQCRHL, HDAC1, RPS26P11, RAMP2-AS1, ATP1A1,
SSU72, DEK, CSTB, TMEM147, TUBA1C, ACTN1, RPS20, CKS1B, EIF3K, FOXQ1, DARS1, NFKBIA, PABPC4, ALCAM, CCNA2, RPS6KA4, SSBP1, CCND1, PIEZO1, KRT81, CTSD, STK40, RPL9, MET, RPL5,
FOXA2, TYMS, NRDC, NONO, MRPL54, TRAPPC3, PRDM8, RPS4X, SRSF6, RPLP0, RING1, EBNA1BP2, TPT1, ADRM1, LTV1, ANLN, ITGB2, PSME1, NOL7, RPL17, KPNA2, TFRC, PICALM, DYNLL1, NSA2,
LDHA, PSME2, EFHD2, ANTXR2, CD44, TMEM14B, ADGRE5, CST1, MRPL1, ANXA2, TRMT5, LMNB2, IRAK1, PRSS3, SLC25A39, HNRNPAB, NT5E, ZNF876P, PRPF4, RPS17, BUB3, C19orf33, S100A10, RPL19P12, CAVIN1,
TNFRSF21, ARHGDIA, CALM3, RPS8, PPIH, GAPDH, CTPS1, MIF, FAT1, PTTG3P, RPL27A, HSP90AA1, DNAJA1, RCC2, FLNB, ADIRF, FNBP1, CDK4, CDC20, HNRNPM, SEPTIN9, SIVA1, RAB31, PRC1, PAICS,
PYGB, NUCLEOLIN, PFN1, RPL26, TCP1, AXL, HCFC1, ADM, ANXA2P1, PTTG1IP, RFTN1, RPS11, THBS1, ARHGDIB, APCDD1L, RPS26, RPL7, RBX1, RPL19, CLIC4, AIMP2, PRPF8, RPL30, SUN2, EDF1,
CALM1, HSPA8, GNB1, UBR4, CDH11, CHCHD2, SLC2A1, SPCS1, DCBLD2, AHNAK, RNF145, TXLNA, TUBB4B, SNRPA1, RPL18A, H3-3A, MYL6, GLTP, PPP1R15A, EMP1, ZMPSTE24, ATP5F1EP2, DKK1, SPINT2, CKS2,
LMNA
